Organism: Homo sapiens
Source: Harmonizome dataset Carcinogenome Chemical Perturbation Carcinogenicity Signatures
Set type: small molecule perturbation
Association: gene-small molecule perturbation associations by differential expression of gene following small molecule perturbation
Measurement: gene expression by L1000 assay

Increased expression (57):
NUDT9, H2BC12, CEBPD, MEST, STK10, INPP4B, ZW10, BUB1B, UBE2L6, LAGE3, AXIN1, EPHA3, LCN2, ETS1, P4HTM, RFNG, CPSF4, CASP2, BLCAP, CASP10, DIPK1A, HLA-DMA, SLC27A3, TRAPPC6A, TBC1D31,
NOTCH1, H2BC21, TENT4A, FOSL1, PPP2R5E, GADD45A, INPP1, MYLK, CTSD, SMNDC1, PAF1, RAI14, RRS1, TESK1, NPDC1, MAP7, EDN1, RTF2, ABHD6, SFTPB, IFNAR1, STUB1, KCNK1, TPD52L2, GNAI1,
PLA2G12A, EED, ZFP36, GK2, PSRC1, DNAJB2, DDX10

Decreased expression (61):
- LDHD (lactate dehydrogenase D)
- TOP2A (DNA topoisomerase II alpha)
- MELK (maternal embryonic leucine zipper kinase)
- CDK1 (cyclin dependent kinase 1)
- PLEKHJ1 (pleckstrin homology domain containing J1)
- UBE2C (ubiquitin conjugating enzyme E2 C)
- HMGA2 (high mobility group AT-hook 2)
- HSD17B11 (hydroxysteroid 17-beta dehydrogenase 11)
- PGM1 (phosphoglucomutase 1)
- TRIB3 (tribbles pseudokinase 3)
- FBXL12 (F-box and leucine rich repeat protein 12)
- IARS2 (isoleucyl-tRNA synthetase 2, mitochondrial)
- P4HA2 (prolyl 4-hydroxylase subunit alpha 2)
- NFKBIA (NFKB inhibitor alpha)
- ICAM3 (intercellular adhesion molecule 3)
- AURKB (aurora kinase B)
- IDH1 (isocitrate dehydrogenase (NADP(+)) 1)
- TARBP1 (tRNA guanosine 2 -O-methyltransferase TARBP1)
- SLC5A6 (solute carrier family 5 member 6)
- DHRS7 (dehydrogenase/reductase 7)
- TLCD3A (TLC domain containing 3A)
- CDK4 (cyclin dependent kinase 4)
- ALDOC (aldolase, fructose-bisphosphate C)
- HEATR1 (HEAT repeat containing 1)
- MYC (MYC proto-oncogene, bHLH transcription factor)
- SUV39H1 (SUV39H1 histone lysine methyltransferase)
- NCK1 (NCK adaptor protein 1)
- DCK (deoxycytidine kinase)
- NPC1 (NPC intracellular cholesterol transporter 1)
- CASP7 (caspase 7)
- ACAA1 (acetyl-CoA acyltransferase 1)
- TMED10 (transmembrane p24 trafficking protein 10)
- CDKN1B (cyclin dependent kinase inhibitor 1B)
- COPS7A (COP9 signalosome subunit 7A)
- EDEM1 (ER degradation enhancing alpha-mannosidase like protein 1)
- ABCB6 (ATP binding cassette subfamily B member 6 (LAN blood group))
- ZMIZ1 (zinc finger MIZ-type containing 1)
- NSDHL (NAD(P) dependent 3-beta-hydroxysteroid dehydrogenase NSDHL)
- RFC2 (replication factor C subunit 2)
- UBE3C (ubiquitin protein ligase E3C)
- TOPBP1 (DNA topoisomerase II binding protein 1)
- CDC20 (cell division cycle 20)
- CSK (C-terminal Src kinase)
- NISCH (nischarin)
- PSMG1 (proteasome assembly chaperone 1)
- BIRC2 (baculoviral IAP repeat containing 2)
- DNTTIP2 (deoxynucleotidyltransferase terminal interacting protein 2)
- NNT (nicotinamide nucleotide transhydrogenase)
- EIF4EBP1 (eukaryotic translation initiation factor 4E binding protein 1)
- SLC7A5 (solute carrier family 7 member 5)
- EIF5 (eukaryotic translation initiation factor 5)
- IGF2BP2 (insulin like growth factor 2 mRNA binding protein 2)
- DEPDC5 (DEP domain containing 5, GATOR1 subcomplex subunit)
- CARMIL1 (capping protein regulator and myosin 1 linker 1)
- TYK2 (tyrosine kinase 2)
- NAMPT (nicotinamide phosphoribosyltransferase)
- AKR7A2 (aldo-keto reductase family 7 member A2)
- YTHDF1 (YTH N6-methyladenosine RNA binding protein F1)
- HACD3 (3-hydroxyacyl-CoA dehydratase 3)
- CHPT1 (choline phosphotransferase 1)
- NR2F6 (nuclear receptor subfamily 2 group F member 6)

Set: CRCGN009_HEPG2_24H:E23
michler's ketone 2.47 um perturbation at 24 h in HEPG2 (Carcinogenome)
